# CPC006 MCF7 6H-l-sulforophane-10.0

Organism: Homo sapiens
Source: Enrichr library LINCS L1000 Chem Pert
Set type: genes differentially expressed after treatment with a drug or compound
Resource: https://clue.io/

Up-regulated or higher (62):
- LOC100170939
- AMT (aminomethyltransferase)
- CD81 (CD81 molecule)
- HSP90B1 (heat shock protein 90 beta family member 1)
- KCND3 (potassium voltage-gated channel subfamily D member 3)
- APBB2 (amyloid beta precursor protein binding family B member 2)
- PMS2P5 (PMS1 homolog 2, mismatch repair system component pseudogene 5)
- NOC2L (NOC2 like nucleolar associated transcriptional repressor)
- PROS1 (protein S)
- IGHM (immunoglobulin heavy constant mu)
- HSPH1 (heat shock protein family H (Hsp110) member 1)
- ECD (ecdysoneless cell cycle regulator)
- DICER1 (dicer 1, ribonuclease III)
- AICDA (activation induced cytidine deaminase)
- CDHR1 (cadherin related family member 1)
- KCNK1 (potassium two pore domain channel subfamily K member 1)
- PTK2B (protein tyrosine kinase 2 beta)
- ALDOB (aldolase, fructose-bisphosphate B)
- DTL (denticleless E3 ubiquitin protein ligase adapter)
- KLHL21 (kelch like family member 21)
- EP300 (EP300 lysine acetyltransferase)
- CLN3 (CLN3 lysosomal/endosomal transmembrane protein, battenin)
- CYP2W1 (cytochrome P450 family 2 subfamily W member 1)
- CASKIN2 (CASK interacting protein 2)
- DCAF10 (DDB1 and CUL4 associated factor 10)
- QTRT2 (queuine tRNA-ribosyltransferase accessory subunit 2)
- ATP6V1E1 (ATPase H+ transporting V1 subunit E1)
- HNRNPA3 (heterogeneous nuclear ribonucleoprotein A3)
- RPAP1 (RNA polymerase II associated protein 1)
- FABP5 (fatty acid binding protein 5)
- ADAM23 (ADAM metallopeptidase domain 23)
- RITA1 (RBPJ interacting and tubulin associated 1)
- LOXL1 (lysyl oxidase like 1)
- SLC27A3 (solute carrier family 27 member 3)
- USP14 (ubiquitin specific peptidase 14)
- SYNGR3 (synaptogyrin 3)
- MBNL2 (muscleblind like splicing regulator 2)
- ERLIN1 (ER lipid raft associated 1)
- ADH5 (alcohol dehydrogenase 5 (class III), chi polypeptide)
- FER (FER tyrosine kinase)
- SH3BP5 (SH3 domain binding protein 5)
- TLCD3A (TLC domain containing 3A)
- TMEM258 (transmembrane protein 258)
- B3GALT1 (beta-1,3-galactosyltransferase 1)
- METTL4 (methyltransferase 4, N6-adenosine)
- EMILIN1 (elastin microfibril interfacer 1)
- LYRM1 (LYR motif containing 1)
- DDX31 (DEAD-box helicase 31)
- C2CD5 (C2 calcium dependent domain containing 5)
- NPRL3 (NPR3 like, GATOR1 complex subunit)
- KCNQ1 (potassium voltage-gated channel subfamily Q member 1)
- ASRGL1 (asparaginase and isoaspartyl peptidase 1)
- CDC45 (cell division cycle 45)
- ANKRD12 (ankyrin repeat domain 12)
- ZNF586 (zinc finger protein 586)
- AMZ2 (archaelysin family metallopeptidase 2)
- GRID2 (glutamate ionotropic receptor delta type subunit 2)
- JUN (Jun proto-oncogene, AP-1 transcription factor subunit)
- CYLD (CYLD lysine 63 deubiquitinase)
- BNC2 (basonuclin zinc finger protein 2)
- ERGIC3 (ERGIC and golgi 3)
- CASP6 (caspase 6)

Down-regulated or lower (27):
CTSE, HNRNPL, AKTIP, TBC1D9, ADK, NPAS2, CACNA1I, BICD1, CTTN, PLCB3, HOXB8, CAPN9, ETF1, OR7E47P, TRAPPC6A, H4C4, ARID5B, H2BC8, CYLD, ZNF83, CASC3, NCK2, BZW1, DSN1, KIAA0509,
YRDC, NRXN2
